# Hira Oocyte Knockout GSE73381

Organism: Mus musculus
Source: Enrichr library RNA-Seq Disease Gene and Drug Signatures from GEO
Set type: genes differentially expressed between conditions of a GEO RNA-seq study
Resource: http://www.ncbi.nlm.nih.gov/geo/

Up-regulated or higher (495):
Zfp998, Zfp979, Hpf1, Resf1, Bltp1, 6030458C11Rik, Prr23a4, Pramel52-ps, Abhd13, AC163611, Accsl, Acer3, Acsl3, Actb, Actr2, Adam10, Aebp2, AI314180, Akap17b, Amd1, Ankrd13c, Ankrd17, Ankrd44, Anxa7, Arfip1,
Arhgap12, Arid1a, Arid4a, Arl6ip1, Asf1a, Atl2, Atp13a3, Atp2a2, Atp6v1b2, Atpsckmt, Atrx, AU022751, Aurkc, B020011L13Rik, B4galt6, Baz1a, Birc3, Birc5, Bmi1, Bmpr1b, Bod1l, Brca2, Brwd1, Btg1, Bub1b,
C87414, Calm1, Casp8ap2, Ccdc117, Ccdc186, Ccdc69, Ccna2, Ccnb1, Ccndbp1, Ccne2, Ccnyl1, Ccp110, Cd164, Cdc27, Cdc37l1, Cdc42bpa, Cdc42se2, Cdca8, Cecr2, Cenpe, Cenpf, Cenpn, Cep192, Cep78, Cers6,
Cks1b, Cks2, Clip1, Cnbp, Cnn3, Cnot6l, Copb1, Cox4i2, Coxfa4, Cpa1, Cpeb1, Cript, Crnkl1, Ctbp2, Ctnna1, Ctnnal1, Ctnnb1, Ctnnd1, Cul4b, Cul5, Nopchap1, Macir, Daam1, Dazl, Dbf4,
Dcaf12, Dclre1a, Ddb1, Ddx3x, Ddx5, Dennd4c, Dicer1, Dnaja1, Dnajb6, Dnajc3, Dnmt1, Dnmt3a, Dock10, Dock7, Dph6, Dppa5a, Dpy30, Dpysl3, Dse, Dstyk, Dusp1, Dusp14, Dusp7, E2f5, E330034G19Rik,
Efna1, Eif1, Eif2ak1, Eif2b1, Eif4a1, Eif4a2, Eif4e3, Eif4g2, Eif5b, Ergic2, Ermp1, Ern1, Esco1, Esco2, Esyt2, Evi5, Fam117b, Fam90a1a, Fbxl6, Fbxo11, Fbxo34, Fbxo5, Fbxo8, Fkbp1a, Fmn2,
Fnbp1l, Fndc3b, Foxn2, Foxo1, Fstl1, Ftl1, Fyco1, Fyn, Gapdh, Gata3, Gatad2a, Gipc2, Gle1, Zfp997, Pramel25, Zfp980, Gm15681, Mtrnr2l7, Gm21244, Gm28438, GM29106, Gm29216, Gm29666, Gm21940, Gm44133,
Gm5946, Gm6600, Zfp658, Gnb1, Gnpda2, Golgb1, Golph3, Grm2, Gstm5, Gxylt1, Gzf1, H2az1, H3f3a, H3f3b, Hddc3, Herc2, Hexd, Hjurp, Hmgb1, Hmgb2, Hmgcs1, Hmgn3, Hnrnpa2b1, Hnrnpf, Hnrnpk,
Hnrnpu, Hpse, Hsp90aa1, Hsp90ab1, Hspa9, Hsph1, Hycc2, Ice1, Ifit1bl2, Igf2r, Ighg1, Il7, Ing1, Insig1, Ints6, Ipo8, Iqgap2, Ireb2, Itga6, Jak2, Kbtbd8, Kctd5, Kdelr2, Kdm1b, Kdm6a,
Kdm6b, Kdm7a, Khsrp, Kif14, Kif1b, Kif20b, Kif4, Klf17, Klhl9, Kmt2c, Kpna7, Lamb1, Laptm4b, Lbr, Ldhb, Lef1, Leprot, Lig4, Lin52, Lmo7, Lpin2, Lrp6, Lrrc17, Lrrc57, Lrrc8b,
Lsm1, Luzp1, Mad2l1, Map1b, Map4, Mapre1, Mark2, Matr3, Mbtd1, Med13, Med27, Melk, Mfap1a, Mier3, Mllt10, Mllt3, Mos, Mospd1, Mpv17l, mt-Atp6, mt-Co1, mt-Co2, mt-Co3, mt-Nd1, mt-Nd5,
mt-Nd6, Mt1, Mycbp2, N4bp2, Nap1l1, Nasp, Ncapg2, Nceh1, Nedd1, Nipbl, Nlrp4e, Nlrp5, Nlrp9b, Noct, Npm1, Npm2, Nucleolin, Nudt5, Nuf2, Nufip2, Nup107, Nus1, Nusap1, Oas1d, Obox1,
Obox2, Obox7, Ooep, Osbpl8, Otud4, Pakap, Pard3, Parp12, Pcbd2, Pcdh9, Pcgf6, Pcna, Pdcd6, Pecr, Pfdn5, Phf3, Phtf2, Pigf, Pikfyve, Pip4p2, Pkn2, Plat, Pld1, Plekha8, Pola2,
Pole3, Polr2c, Ppfia1, Ppia, Ppig, Ppp1cb, Ppp2r5a, Ppp3ca, Ppp4r2, Prc1, Prdx1, Prdx2, Prlr, Prrc2c, Psip1, Psma7, Psme4, Ptges3, Ptp4a1, Ptp4a2, Ptpn21, Pttg1, Qki, Rad50, Ralbp1,
Rapgef2, Rasa2, Rassf5, Rbbp7, Rbm15, Rbm25, Rbm28, Rbm38, Reps1, Rest, Rex2, Rfpl4, Rif1, Rmnd5a, Rnf2, Rnf34, Rnf38, Rnf4, Rpl41, Rps27l, Rrm2b, Rsl1d1, Sall4, Saraf, Sc5d,
Sclt1, Scml2, Senp6, Sephs2, Serpinb3a, Serpine2, Set, Setd2, Sf3b1, Sgo2a, Sin3a, Sinhcaf, Sirt1, Slain1, Slain2, Slbp, Slc12a2, Slc45a3, Slc71a2, Smad3, Smagp, Smarca5, Smc1a, Smc4, Smc6,
Smim14, Snx18, Snx2, Sod1, Spats2, Srpk1, Ssr3, St13, Sub1, Suco, Sugt1, Sumo2, Sycp2, Sycp3, Syf2, Syne2, Sytl4, Taf7, Taok1, Tardbp, Tax1bp3, Tbc1d14, Tbc1d15, Tcea1, Tent4a,
Tent5c, Tet3, Tgfb2, Tgfbr3, Tm2d3, Tm9sf2, Tmem107, Tmf1, Tnfsf13b, Tnpo1, Togaram1, Tomm34, Top1, Topors, Tpx2, Trim28, Trim61, Trip12, Trmt112, Trp53bp1, Tsc22d2, Ttc6, Ttn, Tuba1c, Tusc3,
Twf1, Txndc9, Uba3, Ubb, Ube2d2a, Ube2q2, Ubl5, Ubp1, Ubqln1, Uchl1, Uchl3, Unc50, Upf1, Usp19, Usp28, Usp34, Usp38, Usp7, Usp9x, Uvssa, Vamp3, Wapl, Wdr20, Wdr26, Wdr31,
Wdr76, Wee2, Wtap, Wwc2, Ythdf2, Ythdf3, Ywhaz, Zbed3, Zc3h15, Zc3h6, Zfand5, Zfp518a, Zfp58, Zfp600, Zfp735, Zfp813-ps, Zfp820, Zfp951, Zfp957, Zswim3

Down-regulated or lower (498):
Nsmce2, Nlrp4a, Cbx1, Eed, Nae1, A430033K04Rik, Gspt1, Trib2, Gm2042, Ap3m1, Nlrp4f, Gng5, Lratd1, Paip1, Hspbap1, Gdpd1, Arhgef39, Fbxw20, Gna14, Zp2, Nlrp9c, Tcl1, H1f8, Tbl1xr1, Pcgf1,
Lrrfip1, C87499, Brip1, Ugcg, Ormdl1, Alyreffm1, Ppa1, Actl6a, Sorbs2, Mastl, Acot9, Pdhx, Rpa3, Fhod3, Ndc80, Ift81, Supt16, Brix1, Nsun4, Adgrb3, Tcl1b1, Bmpr2, Rnf17, Txnip, Hmga2,
Tmem128, Sfr1, Nmd3, Cgas, Oog3, Oser1, Arpp19, Dld, Taf9b, Esr2, Brcc3, Gnrh1, Gpr149, Popdc2, Pparg, Depdc7, Papolg, Emb, Igsf3, Gtsf1, Bmp5, Haus3, Slc7a11, Elmod2, Zscan21,
Oosp3, Tmem171, Slc6a15, Sms, Prg4, Rfk, Stk31, Ehf, Fbxw15, Rab7, 3110009E18Rik, Fbxo3, Sdha, Oog4, Lrp1b, Itsn2, Btg4, Zar1, Zup1, C87977, Ddias, Oosp1, Btf3l4, Runx1t1, Orc4,
Gnl2, Cul1, Golm1, Nr2e1, Or10ad1c, Fbxw23, Ak6, Zfp60, Gdf9, Pramel26, Mthfs, Tcl1b5, Lsm14b, Tbc1d1, Wdr36, Fignl1, Rspo2, Dlgap4, Rpl15, Gnpnat1, Ranbp9, Prrg1, Exoc6, Cnst, Psma5,
Tex30, Mkln1, Anapc16, Cnih1, Obox5, Pramel27, Ccdc47, Nit2, Zfp960, Atp6v1h, Zcchc17, Oosp2, Nav3, Slc25a31, Rpgrip1, Senp8, Mthfsl, Il1rap, Ift43, Plce1, 1110059G10Rik, Unc13c, Rps15a, Nlrp9a, Iqcb1,
Orc5, Atg5, Mynn, Rplp2, Eny2, Serf2, Oog2, Hmces, Ypel5, Cdc23, Sf3a3, Vmn2r-ps114, Ube2d3, Arhgap26, Cirsr, Mdm4, Tll1, Ccdc6, Fbxo9, Tmem14c, Rdx, Rabgap1l, Sgo2b, Tmem74, Trappc2,
Lars1, Hypk, Uggt2, Tmem117, Sycp1, Fbxw22, Rims1, Strn, Polr2g, Dsn1, Mest, Fbxw28, Rbx1, Ccdc85a, Fbxl17, Lamtor2, Eif3i, Cnot11, Myh9, Armc10, Oog1, Rnf141, Pdcl3, Plpp1, Bcl2l10,
Cnot7, Slc4a10, Prr32, Eloc, Mansc1, Ncoa4, Fam13c, Lrrtm2, Hat1, Ints8, Nudt7, Nsf, Cryl1, Gmps, Pdcd7, Ttc1, Prim2, Rab11a, Gtf2a1, Dppa3, Ywhae, Ngly1, Cpb1, Cth, Pan3,
Erhrt-ps, Tvp23b, Nucks1, Jpt2, Oas1e, Fbxw21, Rgn, Daw1, Pms1, Bmp15, Sypl1, Aspm, Usp46, Exosc9, Nlrp14, Memo1, Fbxw24, Jag1, Scoc, Atp2c1, Hormad1, Gid4, Pramel51, Pdcd4, Snrnp27,
Lamtor1, Itpr2, Sap18b, Stk35, Trps1, Fam3c, Sycp2l, Cnpy4, Efcab14, Psmb2, Zfp57, Nup98, Msh6, mt-Cytb, Cd55, Gtf2h3, Nexn, Nkiras1, Mei4, Omt2a, Foxo3, Btf3, Ftdc2, Zfp277, Bbs4,
Bpgm, Lsm3, Erich5, Slc24a5, Dab2, 4921524J17Rik, Polr2d, Elavl1, Msi2, Litaf, Alms1-ps2, Ninj1, Gpm6a, Cyth1, Larp4, Epha3, Ighg2b, D6Ertd527e, Esrp1, Etl4, Nlrc4, Tcl1b3, Ezh2, Rbm26, mt-Nd4l,
Tmem41b, Ubc, Crebbp, Med6, Scpep1, Ttc41, Elobl, Nup85, Fam217a, Zcchc8, Smim11, Idi1, Tram1, Stt3b, Gtf2b, Vps35, Kbtbd7, Rpl17, Sumo1, Umodl1, Ube2h, Tle6, Lypla1, Zbtb46, Psma2,
Fbxw4, Sp140l2, Osgepl1, Dnah7c, Dennd11, Triqk, Knstrn, Nt5dc1, Kif2a, Ankrd26, Rhot1, Fam110c, Ssb, Hbp1, Vps50, Clvs2, Pls1, Seh1l, Naa50, Khdc1c, Satb1, Farsb, Rdh12, Nedd4l, Myef2,
Pde6d, Ptpro, Vta1, Mat2b, Fbxw19, Fastkd1, C330018D20Rik, Celf2, Pcm1, Ppip5k2, Erh, Efnb2, Orc6, Psma1, Bet1, Fbxw18, Tafa2, Tsga10, Dnttip2, Ncoa1, Fbxw14, Ftdc1, Pstpip2, Dnajc7, Csnk1e,
Vps26a, Lyplal1, Prl8a2, L3mbtl3, Arid5b, Zfp982, Rimklb, Cldn34b2, Nlrp4b, Ctps1, Spag1, Fbxw26, Yipf4, Btk, Slc25a17, Zcchc7, Dcun1d1, Slc12a6, Dnajc9, Selp, Lsm14a, Ipcef1, Tiparp, Tnfaip8, Commd3,
Mtpap, Magohb, Trim36, Slc25a5, Tor1a, Cmtm8, Tank, Snrpd3, Med10, C87436, Fbxw16, AC125149, Tfb1m, Akap12, Ptcd3, Tex2, Degs1, Dad1, Smu1, AI987944, Mpdz, Akirin2, Sestd1, Neil3, Nlrp4g,
Bbs7, CH25-588N10, Mrpl35, Slc35a5, Zfp655, Spin1, Capza1-ps1, Lin37, Eef1e1, Meis2, Mnd1, Med1, Chmp5, Med31, D7Ertd443e, Nup54, Rps2, mt-Nd2, Pla2g4c, Serpini1, Dnajb4, RP23-323L3, Hmgn5, Hnrnpl, Ube2t,
Uhrf1, Trappc1, Itga9, Mphosph8, Zcchc10, Mbd3l2, Nlrp2, Rpl34, Cops4, Glmn, Naca, Pkd2l2, mt-Nd4, Khdc1b, Gmnn, Gm8801, Polr3k, mt-Atp8, Metap2, Exosc8, Hsdl2, Ube2q2l, Mcu, Mfap1b, Trmt11,
Mgst3, CAAA01202134, Zp3, Gyg1, Pdcd2l, Sem1, Zfp942, Auh, Omt2b, Psmc6, Spcs2, Pfdn4, Ifitm3, Fsd1l, Bbs9, Kif23, Plac8, Cd164l2, Cd160, Degs1l, Ccdc14, Mrps14, Rbm12b2

Study: GSE73381
